Organism: Homo sapiens
Source: Enrichr library RNAseq Automatic GEO Signatures Human
Set type: genes differentially expressed between conditions of a GEO RNA-seq study

Up-regulated or higher (250):
LDLRAP1, CTSE, CRIP2, ALPG, TULP3, KLHL2, ANKRD1, ID1, TJP1, MARCHF8, NUP50, PFDN4, LDHA, METTL2B, INSIG1, UQCRFS1, SDR16C5, ACSS1, TCTN3, CMPK1, TCP1, EIF4G2, CAP1, RNF181, MIPEP,
UQCRB, NOP9, SPTB, COPS9, GAL, ERG28, NCEH1, NIPSNAP2, TRIAP1, FAM120A, NELFCD, EIF4B, ENDOD1, TOMM20, ATG16L1, C9orf152, CSTB, CACUL1, HDDC2, SNAP23, VMA21, HMGA1, CLIC3, HMGCL, RTN4,
KPNA2, ERAL1, GJB3, MATN3, GALNT2, DSG2, ALDH5A1, ATP6V1A, CIAO1, KLHL5, BNIP1, MRPL50, TAF13, ZNF778, ATPAF1, GPRC5A, SERPINB5, DDX18, ATP5F1A, EFCAB14, FSTL3, FXYD3, ANXA5, GLUL, NEU1,
ZDHHC3, TMEM245, OGFOD1, GID4, SUMF1, MAPRE1, WWC2, ENPP1, MTMR4, CKS1B, HMBS, RPL7L1, RNF185, NDRG2, EIF2B2, GINM1, MKRN2, GLUD1, DCTN4, PRDX3, TPRG1L, CA2, EFTUD2, PTTG1IP, UCHL3,
JAG1, CSTF2, NPTN, MLEC, ENO1P4, ALDH9A1, CTDSPL, GNG12, EMC8, LITAF, TBC1D1, SLC36A4, GTF3C1, TIMP3, BLOC1S1, TOMM34, HPSE, GSTM4, POLR3G, YKT6, KRT19, GLB1L2, PTDSS1, EAF1, STOM,
LGALS3, HSBP1, NIPA2, DBI, KRT13, PTK6, CHRD, PPT1, RUVBL1, CHCHD3, ARPC3, COPS6, MYCBP, TSN, B4GALT5, PSAPL1, TRIP4, ARL1, IL1RN, DLAT, SYPL1, MSMO1, KIAA1191, TMEM123, AHNAK,
TSG101, ZSCAN12P1, LSM12, FKBP1A, PSMA2, RAB5IF, UBE2T, OS9, AXL, PIK3CD, SRRD, AMFR, IFT25, SUPT4H1, MRPL44, DCUN1D5, NOTCH3, OPTN, HES2, TP53INP2, ARL15, SLC71A1, SPTY2D1, TRIR, TNFRSF21,
NIPA1, MYEOV, SRPX, TSLIG3A, SFT2D2, LAPTM4B, AHNAK2, DDB1, UBFD1, RNF130, KLF9, TINAGL1, TES, SNN, MTARC1, LOXL4, MTX2, SEL1L, SMIM7, SLC7A7, ADIPOR1, SHROOM3, ELAVL1, TXN, IL17RD,
CD9, CCDC28A, ALPP, GEMIN5, H2AZ2, KRT8, SRXN1, ALDOC, IPPK, PYGL, MYH10, KRT18, XRCC6, SEL1L3, RNF187, ANXA3, PRPS2, WDR41, STAU1, ALDH18A1, PJA1, PEPD, SRP68, NAT14, NR1H2,
CAST, CMTM4, PTPN14, DSP, ANXA2, LAMB3, ATP11C, ID2, FAM234B, C1orf115, ITGA6, B4GAT1, RTF2, CETN2, ACTG1, DESI2, ULBP2, ZFP36L2, SYT13, EIF3C, ARFGEF2, MRS2, MMP15, HPCAL4, MRPL11

Down-regulated or lower (250):
NFIA HMGCS2 TPM4 HERC5 PLCH1 LAMA2 SP100 NRP1 ADCY9 MUC13 DYNLL2 NFIC TCOF1 ARHGAP35 IFIH1 ALDH7A1 ZNF227 ZHX2 RHOB DOCK1 KCNJ5 ADPRHL1 RBM15B RIGI BCL7A
ARHGEF9 CDK5R1 TSHZ1 DCAF6 WBP11 SLC7A8 ZSWIM9 C22orf46P MRFAP1 TCF21 TEX19 OGFR SLC7A1 TAF15 CBX6 VANGL1 PCDHAC2 AKR1C3 CYP1B1 PARP14 ABCC2 ZNF618 IFIT2 IRF9 TBX3
TXNIP SOX4 HMGA2 CLDN2 HOXC6 CSK AKR1B10 ALDH1L1 CASP7 TGIF2 IFI44 IFIT1 DIP2C TSPAN5 AKR1C1 CCDC88C UGT1A1 FNIP2 SEMA3A FOXN3 RBFOX2 COL5A2 APOH MED11 ERV3-1
EPDR1 CASP4 USP18 SPRY2 TSC22D1 PTMA HSDL2 KDM2B TCF19 KIF1C TNRC6C PRMT6 EVX1 ZNF629 NOLC1 IFIT5 SCARA3 TCF4 STAT1 DENND5A ZNF429 CLIP1 SYTL5 PTGS2 DUSP16
FAM32A NAV3 ZNF462 SIPA1L1 PHF11 UST ARL4C PTCH1 TAF5L MACROH2A2 PPP1R14B BTRC SLC16A9 PON2 ANXA1 PRDX4 MT1X TRIM69 PLSCR4 ZNF675 HERC6 PATL1 PTPRK MAML2 SH3RF3
FKBP9 ARHGAP31 CLIP4 ITPR2 BCL9 ZSCAN29 CAT SP140L ZBED3 SIGLEC10 ZNF280A PLSCR1 G3BP2 NT5E TOMM22 TK2 CRIPTO MEX3A APOL2 H1-2 LRRC37A4P ZNF585B MESD ZCCHC3 GNPDA1
IFI16 ZNF367 TRIM38 FKRP TLE5 CREB5 MAP2K6 ZNFX1 VGF ZSWIM5 ZBTB4 GDF11 CD22 MBP TRIM56 WBP4 PAPSS2 ETS2 IFIT3 BST2 FOXJ2 PRSS23 KIZ MAP4K4 TNC
ENC1 SP110 EMC6 DDX60L STX3 PARP9 CRACD GCA CHST3 ZNF836 JADE2 ABCA1 IRS1 TRIM16L PLIN2 ILDR2 AUTS2 ZW10 LGR5 INTS6L STAMBPL1 STX12 ANKRD11 SPATS2L E2F2
TGFA DDX60 YJEFN3 FAM111A BDH2 LPCAT1 ZNF616 SMARCC1 CA9 ACSL5 GBP3 ARID5B C14orf93 TOB2 KLRC2 JDP2 HSD3B1 FKBP5 E2F1 LYPD6 BRD3 RRBP1 DTX3L IGF2R THOC7
TRANK1 TRIM26 NAV2 CHMP3 PTGR3 VGLL4 PBX2 SAMD9 IFI6 ATXN1 ZNF362 PKD2 NKD1 ZMYND8 SSH1 LAMA1 ZNF738 HABP4 ANGPT1 USP40 ZNF680 RRM2 GANAB ASB4 OAS3

Set: Lncrna-Af339830 Stabilizing Specifying Pattern GSE119866 1
Study: GSE119866
